BRD-K96093221
Homo sapiens, Harmonizome dataset LINCS L1000 CMAP Chemical Perturbation Consensus Signatures

Set type: small molecule perturbation
Association: gene-small molecule associations by differential expression of gene following small molecule perturbation
Measurement: gene expression by L1000 assay

Increased expression (40):
RUVBL1 ABCF1 SYNGR3 POLR3D ESF1 CYP27B1 VSNL1 INPP5B CHST7 DENND2D MTHFSD PSMF1 USP11 DENND3 TJP2 SERPINF2 TSR2 SLC5A6 TGFB3 COPS7A ELP3 OGN GFPT2 RRAD MLPH
SYK DIAPH2 FAIM NOX5 PLS3 DDX24 DDRGK1 PRELP MAP9 EPYC MMRN1 ITGB2 VRK3 MS4A5 ZNF385D

Decreased expression (42):
DRAP1, DHRS7, MPL, ARFIP2, BPHL, ORMDL2, GPR88, TBL1XR1, TXNDC9, TECTA, ANO3, ACTL8, RGS14, GDF9, EDN2, DHX32, PRKACB, LYZL6, FADS3, SEPTIN2, CNOT6, ABAT, REV1, CDC42, ZDHHC6,
CCNP, GPR6, SAC3D1, TRPC3, ATP1A2, CRB1, PCDH11X, KNTC1, PPP1R1A, CHRNA2, CCT8L2, DPF3, GRIA3, CCIN, SHOC2, ADM, SRPK2
